BRD-K14027855_-666_MCF7_6.0_h_10.0_um
Homo sapiens, Harmonizome dataset LINCS L1000 CMAP Signatures of Differentially Expressed Genes for Small Molecules

Set type: small molecule perturbation
Association: gene-small molecule associations by differential expression of gene following small molecule perturbation
Measurement: gene expression by L1000 assay

Increased expression (130):
INSIG1, NDRG1, CD55, CTSL, HK2, DUSP1, FN1, PLOD2, CES1, VIM, YPEL5, SLC2A1, CLIP3, TNFAIP8, EFS, ARL4C, ERO1A, ABCB6, GRB10, SCD, BTG3, UCHL1, L1CAM, RNMT, TXNRD1,
RGS2, TXNIP, ARHGEF2, ACTC1, DDIT4, SNAI2, PLAUR, FTH1, RBP4, DUSP4, STC1, TIMP3, ATF3, FOXD1, NRN1, IGFBP3, GPI, MAP1B, RBPMS, TES, LGALS8, TGFBI, LOXL2, FOSL1, WNT5A,
DDIT3, NMU, COXFA4L2, NPC1, COL1A2, RRBP1, HCAR3, CXCR4, FOSB, LIMCH1, ABCC3, KDM3A, SLC2A3, EMP1, PHLDA1, SERTAD2, ENO2, NEFL, PPP1R15A, BHLHE40, FOSL2, SLC16A3, ZFP36L1, ABHD3, SIK1,
EGLN3, CDH2, LDLR, DNAJB9, PFKP, HMOX1, CCN2, ADAM19, RIT1, SLC7A11, ATP6V1D, JUN, ISG20, MME, HSPA6, ASNS, BTG1, NFIL3, ADM, KDM5D, G0S2, EVI2B, SRGN, PGK1, CNPY3,
NT5E, CXCL8, KLF4, NAMPT, PLPP3, LOX, CEMIP, ALDOC, CLEC2B, P4HA1, MARCHF6, CHST2, PFKFB3, MAFF, 1060P11.3, RGCC, HERPUD1, TREM1, GABARAPL1, BNIP3L, SERPINE2, CTSZ, VEGFA, AKR1C2, P4HA2,
EVI2A, EIF1AY, MLLT11, PER1, AKR1C1

Decreased expression (28):
- HOXC6 (homeobox C6)
- SERPINA3 (serpin family A member 3)
- GATA3 (GATA binding protein 3)
- NPY1R (neuropeptide Y receptor Y1)
- ZFP36L2 (ZFP36 like 2 zinc finger CCCH-type)
- POLG2 (DNA polymerase gamma 2, accessory subunit)
- SLC11A2 (solute carrier family 11 member 2)
- DCPH1 (damage control phosphatase 1)
- PRPF4 (pre-mRNA splicing tri-snRNP complex factor PRPF4)
- PHB1 (prohibitin 1)
- GALNT6 (polypeptide N-acetylgalactosaminyltransferase 6)
- TARP (TCR gamma alternate reading frame protein)
- NOP16 (NOP16 nucleolar protein)
- CCNF (cyclin F)
- TACSTD2 (tumor associated calcium signal transducer 2)
- KRT14 (keratin 14)
- FABP5 (fatty acid binding protein 5)
- POLE2 (DNA polymerase epsilon 2, accessory subunit)
- ASPN (asporin)
- EXOSC4 (exosome component 4)
- ESR1 (estrogen receptor 1)
- CRABP2 (cellular retinoic acid binding protein 2)
- CXCL14 (C-X-C motif chemokine ligand 14)
- NFIB (nuclear factor I B)
- C2CD5 (C2 calcium dependent domain containing 5)
- MACF1 (microtubule actin crosslinking factor 1)
- RRS1 (regulator of ribosome synthesis 1)
- PLK1 (polo like kinase 1)
